Genes Down-Regulated Upon Heat Shock In Quadriceps Of WT Mice GSE95602
Mus musculus, Enrichr library HDSigDB Mouse 2021

Study: GSE95602
Set type: gene signatures collected for Huntington's disease research
Resource: https://www.hdinhd.org/

Genes (71):
- Crocc (ciliary rootlet coiled-coil, rootletin)
- Ampd2 (adenosine monophosphate deaminase 2)
- Wscd2 (WSC domain containing 2)
- Bcl11a (BCL11 transcription factor A)
- Sox15 (SRY (sex determining region Y)-box 15)
- Zfyve16 (zinc finger, FYVE domain containing 16)
- Pex26 (peroxisomal biogenesis factor 26)
- Aqp2 (aquaporin 2)
- Tjp1 (tight junction protein 1)
- Tfec (transcription factor EC)
- Tspan2 (tetraspanin 2)
- Sin3a (SIN3 transcription regulator family member A)
- Hoxb6 (homeobox B6)
- Ptch2 (patched 2)
- Six4 (sine oculis-related homeobox 4)
- Podxl (podocalyxin-like)
- Cxxc5 (CXXC finger 5)
- Sftpb (surfactant associated protein B)
- Rgs6 (regulator of G-protein signaling 6)
- Kctd11 (potassium channel tetramerisation domain containing 11)
- Ddit4l (DNA-damage-inducible transcript 4-like)
- Rab3il1 (RAB3A interacting protein (rabin3)-like 1)
- Ptms (parathymosin)
- Mmp11 (matrix metallopeptidase 11)
- Ccdc125 (coiled-coil domain containing 125)
- Nxpe2 (neurexophilin and PC-esterase domain family, member 2)
- Qtgal (queuosine-tRNA galactosyltransferase)
- Morc3 (microrchidia 3)
- Cav2 (caveolin 2)
- Trpm4 (transient receptor potential cation channel, subfamily M, member 4)
- Foxn2 (forkhead box N2)
- Arid3b (AT-rich interaction domain 3B)
- Klhl5 (kelch-like 5)
- Gls2 (glutaminase 2 (liver, mitochondrial))
- Vgll4 (vestigial like family member 4)
- Arhgap18 (Rho GTPase activating protein 18)
- Samd5 (sterile alpha motif domain containing 5)
- Ints6l (integrator complex subunit 6 like)
- Cpne3 (copine III)
- Kctd7 (potassium channel tetramerisation domain containing 7)
- Tnk2 (tyrosine kinase, non-receptor, 2)
- Rnf139 (ring finger protein 139)
- Rcor3 (REST corepressor 3)
- Scai (suppressor of cancer cell invasion)
- Arhgap29 (Rho GTPase activating protein 29)
- Kdr (kinase insert domain protein receptor)
- Lct (lactase)
- Ypel2 (yippee like 2)
- Nos2 (nitric oxide synthase 2, inducible)
- Trib2 (tribbles pseudokinase 2)
- Armc7 (armadillo repeat containing 7)
- Myct1 (myc target 1)
- Slc24a4 (solute carrier family 24 (sodium/potassium/calcium exchanger), member 4)
- Il10rb (interleukin 10 receptor, beta)
- Alms1 (ALMS1, centrosome and basal body associated)
- Exd2 (exonuclease 3'-5' domain containing 2)
- Mob3a (MOB kinase activator 3A)
- Fam167a (family with sequence similarity 167, member A)
- Map3k1 (mitogen-activated protein kinase kinase kinase 1)
- Abi3bp (ABI family member 3 binding protein)
- Mybphl (myosin binding protein H-like)
- Klhl4 (kelch-like 4)
- Pls1 (plastin 1 (I-isoform))
- Sertad4 (SERTA domain containing 4)
- Sdc1 (syndecan 1)
- Srarp (steroid receptor associated and regulated protein)
- Clca1 (chloride channel accessory 1)
- Dlx3 (distal-less homeobox 3)
- Irf6 (interferon regulatory factor 6)
- Mycn (Mycn proto-oncogene, bHLH transcription factor)
- Six5 (sine oculis-related homeobox 5)
